CB-16-SY72_10uM
Homo sapiens, Harmonizome dataset NIBR DRUG-seq U2OS MoA Box Gene Expression Profiles

Dose=10uM, Halofuginone, glutamyl-prolyl-tRNA synthetase inhibitor targeting EPRS1 (Novartis, 456390)

Link: https://pubchem.ncbi.nlm.nih.gov/compound/456390
Set type: drug perturbation
Association: gene-drug perturbation associations by differential expression of gene following drug perturbation
Measurement: gene expression by RNA-seq

Increased expression (1479):
CD300LB, UBC, TKTL1, CD300A, SH2D4B, OTOP2, EGR4, NR1H4, DHRS2, SQSTM1, FAM110A, PTPMT1, IRGM, IGFBP1, RNF39, SCN4A, TERT, UPP1, SMPD3, PLK5, EGR2, SLC3A2, HHATL, TRIP6, DISP3,
PPARGC1A, HLA-B, SYT4, NEURL3, STMN4, CXCL8, RNF223, BUD31, CIART, DNAH3, FOSB, VCX2, ACTN2, ATF4, ATP6V0B, CXCL3, TMBIM6, PRR20G, CHGA, ARC, VGF, CLCNKA, TCEAL7, EIF1, SNAPC1,
PTGS2, MT1B, FRG2, MUC2, CSF3, RERGL, ENAM, TNFRSF12A, ITGAM, GET4, HLA-A, PUF60, SLC25A21, PYY, DNAH17, IL23A, BCL2L12, POTEJ, MYH6, BEST4, PHLDA2, PLD6, PIM3, NFKBIA, SRSF3,
MAP2K3, BEX2, TNF, RNASE1, SLCO1B1, SNX8, SLC6A3, HCN1, TNFAIP3, GCNA, TRAF1, IL1A, PPIF, RELB, SCG2, INSC, RNF114, FSTL4, SEMA4A, LSR, JUN, APOBEC3B, SERTAD1, GBP2, SFPQ,
GOLGA7B, PEA15, TAF4B, NOXO1, RNASE7, TPSB2, CFAP69, DNAH10, SYP, RAMP3, RYR2, SFTPA2, IL32, COLEC11, SLC22A1, SRSF2, RNF181, NGFR, NFKBIE, PHF24, SERPINA6, BAG1, YBX3, DCDC2C, NR1D1,
GBP5, CRB3, PRR14, TRAF4, HBA2, FOS, ARFGAP1, VASP, PASD1, NOL4, UNCX, MAPK10, NFKBIB, CLIC1, AP5Z1, SHBG, BUD23, SLC9A9, CHD4, TSPAN2, HLA-E, SYT5, SRSF7, CREB3L4, RNF10,
RSL24D1, GMNN, DNAI1, CAMKV, CSRNP1, SLC12A7, MAFF, CA2, AEN, WBP2, TMPRSS9, TPO, MTMR14, SLC38A1, EGFL7, RPL19, ZYX, OVGP1, TOMM34, NFKB2, COL11A2, IER2, ADNP2, SCRT1, AASS,
C6orf58, MEPCE, UBXN1, PPP1R15A, SRRT, PER1, SLC6A8, RAET1L, CHST8, CDC42EP1, THAP9, ZNF207, ZNF433, HDAC5, SAP30BP, UBE2D3, CREBRF, NANS, RNASEK, GDPD5, METTL22, EIF5, DAGLB, CPLX2, KIFC3,
CSNK1D, SF3A1, PDE4C, BCL7B, THAP1, HLA-C, PCID2, USP36, RHBDD3, RPS27A, ZNF655, BRD2, TSPYL2, PNPLA2, ZFAND3, ATG101, KRT18, CRTAC1, IRAK2, FRG2C, AREG, TMEM151B, OPTN, PCNX4, DPF2,
COXFA4L3, DDIT3, YPEL4, LSMEM1, UFD1, TOM1, EMP3, MMP19, ADAMTS17, UBB, TNIP1, IL34, RBM42, FTL, TRPM2, CHGB, ALPK3, GLS2, TMEM198, TEF, RAB32, GCH1, ARVCF, PGF, IL6,
CA8, TFE3, APLF, ATP5PB, TRA2B, SCAMP3, GRHL1, OSER1, HCFC2, STRN4, PHC2, ALOXE3, OAZ2, HELQ, LAMP1, PER2, PLEC, GDAP1L1, BUB1B-PAK6, MTCH2, TEX10, PSME2, KLF15, NAALAD2, CLDN6,
ERO1B, PSMB1, TNFRSF9, TRPV2, CD63, RFPL4A, UBALD2, TCN2, LTAP1, HSD17B4, AVPI1, PLA2G4C, PLIN5, HRH3, PTHLH, GPR146, EGR1, EMC9, KIAA0753, BCR, YY1AP1, NTMT1, SCAF1, SLC20A1, HAP1,
EIF2B2, VIPR1, NFYC, SPHK1, AUP1, AIMP2, PCMT1, ARRDC4, COTL1, RSRC2, DDX43, TENT5B, RALY, TRPV3, LUC7L, FBXO38, ARF4, BAZ2A, REL, HPX, NAIP, ABCB1, ZFAND2A, STX3, ARL14,
MICALL2, PSMA5, RND1, BMP2, TMEM205, CYTH4, KDM6B, DSCAM, YIF1A, TRIM47, FXYD2, IRF2BP2, MED19, CGGBP1, MAP1LC3B2, PQBP1, SCYL1, HPS1, ITPR2, PTPRH, PIP5K1A, GRINA, VAV1, STX11, DHX9,
GADD45A, CLK4, PPY, RHOV, MCL1, B2M, GNGT1, MRPL10, GAL3ST1, N4BP3, ADM, PIP4P1, SLC16A6, GTF2A2, ETF1, RIMS2, NDRG1, ATF3, CCND2, NXF1, TXNL4B, MS4A4A, EPHA2, SUPT4H1, SMURF1,
THUMPD2, BHLHE41, CCNL1, SYNGR2, RBM5, LSM1, NR4A3, MAP1LC3B, SLC31A2, ACIN1, MRPL58, KLRC2, LGALS3, RBM4, PSMD7, RANGAP1, CCDC181, KHDRBS3, AKT1S1, DMAP1, GPR137B, TMX2, ZNF555, KDM4C, CEP95,
CYTH2, FNIP1, PRKCG, SORBS1, POLR2C, GADD45B, MAFG, DUSP2, HBP1, HES7, RIOK3, ILKAP, ZFP36, MUC5AC, FAM151B, HDAC9, SARM1, VAPA, LGALS8, BCAR1, NFKB1, LRRC37B, PRDM16, ZNF267, PLGLB2,
DHX30, STX5, ETV7, SERF2, RHOB, INO80D, ZNF350, CPEB4, BCKDHA, RBM8A, CPA2, UBAP2, FOXA3, GPN2, SETX, SLC39A1, ICAM1, RNASEH2A, YIPF3, FURIN, CDC37, GLB1L3, GAST, HBA1, CRABP2,
MRPL47, CLTA, NUFIP1, TNFRSF10B, CADM2, KIF19, IP6K1, CCDC174, BRAF, SPNS1, IL11, ARID4A, GNL1, ZNF669, CSF1, YTHDF1, SMOX, ZPR1, ATG3, COL12A1, SDCBP2, SEC14L5, TGM4, AP3B2, PER3,
RTL5, ACKR4, UVRAG, SLC25A25, FOXJ2, RORA, FBXW8, RMC1, STK17A, YPEL5, TTC9B, ASXL1, MRPL51, BCAS3, PDE2A, NLGN3, ZNF844, CYP20A1, RHBDD2, SACK1G, LCAT, SLAMF7, BAIAP2, COPS3, TJAP1,
SUPT6H, YKT6, KRT10, TCF21, SHC1, EPCAM, SLC41A2, NKIRAS2, IP6K2, PI4K2A, CYSTM1, CTNNA1, TYW1B, MFGE8, RAB7A, NOSIP, SELENOW, GORAB, CCNI, ZNF410, CPLX1, MRNIP, NECAP2, LPXN, RBM15,
ZC2HC1C, LAMA2, HEXA, GSK3A, GPR176, WDR62, APBA3, ARHGAP26, NAPSA, DUSP8, RUNDC3A, PI4KA, DDAH2, CBARP, RFPL4AL1, CEP76, PSCA, IGF2BP2, MYSM1, HNRNPC, IGF2R, ATP6V0D1, MMP28, TIMM23B, MYL12B,
STK40, MAP7D1, DDX39A, RRAGB, AHCYL1, CDIP1, NUP98, WDR1, MED15, OSGIN1, GDI1, IFRD1, HDIP1, PRRC2A, DRG2, CYLD, LNX2, ZNF212, ENTR1, SLCO5A1, FAT3, GABPB1, B3GNT5, SRSF1, BTG3,
COX5A, LGR5, RNMT, PNRC1, DGUOK, RNF40, FXR2, GABARAPL2, PTBP1, ELOVL7, ZSWIM8, CFAP57, AFF4, EEF1A2, ABCF1, MYO1E, SAV1, UBE2D1, CCL20, CCDC81, KDM6A, ZNF79, CRYM, EMC3, ATP6V1D,
TESK2, WHAMM, ZNF773, GDAP1, PPFIBP2, RSPH1, CGN, CT45A8, CATSPERG, SLC25A5, PLK3, SLC30A1, FAM222A, GTPBP1, JUND, KPNA2, PIBF1, CREB5, FBXO7, TMEM161B, CDKN2AIP, VCL, SAMD4B, CPNE4, ZNF554,
FAM167A, PILRA, AKAP8L, CDO1, ZNF569, B3GALNT2, CYCS, ETNK1, ATP2A1, TCF25, ASMTL, RRN3, SYNE1, TOGARAM1, NFKBIL1, INTS6, CRISPLD2, FRG1, GABARAPL1, EIF2B5, BATF, ARID5A, NDUFB4, ZNF57, SH2D3A,
UAP1L1, SRSF4, SIRT7, STXBP5L, CLCN7, DNAJC25, OSBP2, DNAJB2, ZNF460, SIRT1, TINCR, EIF4EBP3, PARP11, BCL3, LZTFL1, MAFK, MBIP, KIAA1191, TSG101, BCL11B, GPR3, TGIF2, UBE2Z, RCHY1, EYA1,
ZNF296, TMEM190, MXD1, FAM117A, AJUBA, PLCD3, CPEB1, EML2, PSMD9, SEC61G, CD163L1, SNX16, USP43, EGLN2, PSEN1, WASHC2C, SPAG9, COL17A1, PI15, KIN, HMGXB3, SH3GL2, AGO1, C1orf226, B4GALT3,
NOP58, DDX5, WASHC2A, SLC26A11, NPPB, ATF7IP, RDH12, NPIPB5, AAMDC, SETD5, KAT7, RELT, TRPM7, TMEM225B, ASB7, AP3D1, HGS, ISG20, PINLYP, SARNP, LRRC59, NOXRED1, CNOT3, ARFGAP2, MYEF2,
PIAS3, ZBTB17, UBQLN1, TPX2, HLA-G, UNC5D, SLC25A52, TAPT1, EIF4A2, MTCH1, NR1D2, ATAD2B, UFM1, SCYL2, ZNF582, IKBKE, NPIPB6, ABTB2, TRAPPC8, NUAK2, ING1, CCNL2, OFD1, UBE2J2, RNF152,
LAMB3, FSTL3, TNXB, SKP1, LBX2, ZNF274, PITHD1, NPTX2, HEXB, PPP1R12B, OTUD5, TMEM200B, POLR2A, SH3GL1, C1orf162, KYAT3, PPP2CB, ZNF44, MYT1, APOBEC3A_B, SMDT1, ELOVL4, ZBTB40, EXT1, GOLGA2,
CTNNAL1, SDE2, NUFIP2, FAM53C, ARPC4-TTLL3, MAIP1, CYP4F2, FOSL1, SNAP29, ZNF10, CEP112, BAG3, PPP4R4, PLEKHM2, SYNJ1, ZNF782, WDR25, LACC1, MCOLN1, CTDSP2, NR4A1, MBD6, RBM11, YIPF6, FLCN,
GDF7, MARK2, CCNH, PKD1L2, TENT5C, FTH1, DNAJC27, CSNK2A2, NFXL1, CHIC2, KRT7, CCNT2, DIAPH1, SYS1, ZSCAN26, EPC1, SLC12A4, PPP1R3C, GPRC5C, SEMA4D, SECISBP2L, CDKN3, EHD1, CHN1, RLF,
LANCL2, SYTL5, RPAP2, NFAT5, ARMCX5, WDR19, TOR1AIP2, ZNF383, NTNG2, MTRR, DYNC1LI1, NIPAL1, RUMY1, RBPMS, USP22, IL4I1, GPR137, GOLT1A, ADIPOR2, DUSP3, KLHL15, RNF103, BRD9, MAX, SPTBN1,
MAD2L1BP, COQ10B, GPHRA, POFUT2, FBXL20, GRSF1, CSPP1, UBE2A, CD83, PKN2, PPP1R12C, MPZ, SEC24A, LOC102724428, AKIRIN1, RINT1, HSPB8, GOLGB1, SPINK1, UNK, CHKA, GNG12, BDP1, NEURL2, ZP3,
GPCPD1, PSMB4, CPEB2, UBXN6, SLC39A9, CHMP2B, LPIN2, MMADHC, LARP1B, PDCD6IP, DAZAP2, IKZF5, HID1, KIRREL1, IRF1, PLEKHM1, EIF3B, SF1, VPS35L, TIPARP, MED13, PATL1, POLR3D, RRP9, UBIAD1,
EEA1, IRF3, CCDC50, CBLL1, SNAPC4, MBD4, ZNF550, SYT14, PSPC1, ACD, CEP63, RNF115, NSMCE2, ID4, ZNF222, POMZP3, KCMF1, DCAF17, CLCN6, APOE, CT45A10, NID1, MCCC1, SPRED3, NLRP4,
TNKS, TUBA3D, E2F4, COL5A3, SLC7A6OS, ANKRD54, CRTC2, QSOX1, BTAF1, EWSR1, ARID3B, ZNF292, IL6ST, LIN37, APOM, GRHL3, DNAJB5, AACS, ODR4, LRRC8E, ASPSCR1, NPIPB8, CSMD1, NAT8, SBDS,
SLC30A3, PES1, CLTB, CD164, WIPF3, ITM2B, RAD18, MBD1, NPIPB7, ZNF829, RGPD5, ABL2, HIVEP2, EXOC7, ABCD4, LRWD1, MTMR9, REV3L, ZNF140, SHF, NPIPB15, TAX1BP3, CRY1, NRIP3, KLF2,
ZNF341, PEPD, ELF3, TRMT13, PLAA, GOLGA8A, RASA4B, TMEM119, DELE1, TOP3B, TAMM41, TDRP, PPP1R2B, FMN1, MIGA2, BUB3, HSPA2, FGFR1, OVCA2, STAT5A, ANKHD1-EIF4EBP3, SPAG1, GALR2, CHRNB1, ZNF473,
MEF2D, VSTM1, BRINP1, REPIN1, DHX8, PANX1, MAPK8IP2, DMXL1, CSRP2, POM121, MED21, APLP2, VCPKMT, ZNF266, ZNF670, USP32, CDC14A, FAM91A1, UQCRC2, TARDBP, CD274, TSC22D4, USP53, THG1L, PAQR3,
ALAS1, CTSA, MSANTD4, CMTR2, PDE6G, TFB2M, ATG2A, TAF2, GGN, GAS2L3, RAB9A, KRTAP11-1, EFHC1, RASAL2, JMJD1C, ACSBG1, TEAD4, DR1, EPAS1, CDK17, CCDC57, TMEM18, ACP2, EID2, SLC25A22,
PSMD14, UBALD1, PARD3, AMOTL2, SEC61A2, AFTPH, LGALSL, SOD2, CNOT12, RBM39, KIF13B, TMED2, YIPF4, CDADC1, RRP12, KLHL24, RBM7, XAGE1A, GULP1, VPS11, RGPD8, TSC22D2, PLIN2, NOC3L, RNF5,
ARPC2, KIF14, GALE, SBNO2, SUB1, SWAP70, RXRB, ARL8A, MAGEA12, TXNDC16, MRTFA, SLC25A29, NSUN6, NFE2L2, UNC5B, ZMIZ2, GLIPR1, SIDT2, CFAP20, ABHD16A, ZC3H12A, ARL13B, SMCR8, SMARCD2, TYW5,
TTC27, RAB5IF, USP39, RABGAP1L, PPRC1, STARD3, ATN1, ZNF432, S100A13, SNRNP70, EZR, CGRRF1, GABBR1, PHLPP2, INPP1, CCDC157, FBXO28, TRA2A, PRKCH, FOXO1, SLC35G2, KIF18A, RAB3GAP1, UHMK1, RYBP,
BICDL1, ZNF622, PGGT1B, SELENBP1, PARVA, MCFD2, CCDC18, HUS1, CD55, SULT1A4, ENO3, FAN1, SRSF11, CYFIP1, STK38L, OXSR1, CDCA8, CNBP, PPP1R18, TMEM59, HSPA9, PAXIP1, PACSIN2, NECTIN4, DESI2,
TRMO, GPATCH3, MRPL32, ZNF543, ASXL2, BNIP3, ZNF335, TAF1D, TXNIP, MAFA, DHX15, HIF1A, SPATS2, RPS6KB2, RAD23A, BRSK1, NBAS, SF3B1, USP15, TMEM86A, CNOT4, YRDC, PATJ, PLEKHH2, NKAPD1,
AOC2, EIF4A3, YME1L1, DLST, PNO1, LY6K, PLAAT1, WASL, POLDIP2, KDM7A, INO80, PHACTR4, RAB3IL1, CALN1, TPP2, TMED5, ATP8B3, MFSD12, CAMSAP3, TLK2, PIGT, VPS13B, TRIM36, SLFN12, TTLL3,
COQ2, DERL1, ZSCAN12, CHURC1-FNTB, GGNBP2, FZD6, PYROXD1, ZDHHC4, HOOK2, SNAI1, PIGG, MOB2, SIK3, C1orf50, RRAGC, HPS5, LGALS12, PDRG1, ZNF609, EFNA3, ATXN7L3, FAM221A, WDR26, NBR1, CDV3,
FKBP3, DUSP12, FZD8, EIF3J, ANAPC10, DUSP10, TBC1D10A, YAF2, ATP5F1B, ENPP1, ZNF547, DENND2C, POLR3C, ZBTB38, C11orf58, NEMF, GTF2F1, PHF21B, MAGEB2, KIF20B, POLGARF, ZNF227, KATNA1, SLC49A4, STRN3,
ADRB2, XPA, MIER3, MSX1, NDUFAF5, KCTD2, TBC1D30, NPIPB13, ZNF280C, SUPV3L1, TUT7, KHSRP, APH1A, TRMT11, ERN1, MLF1, SIX4, DNHD1, MAP3K9, DHX37, ATG4D, GLP2R, UST, LOC102724023, PHF23,
BBC3, POMP, ZEB1, COQ9, ABI1, NSMF, DYRK1B, ELL, ZNF776, TRIM39, FGF18, PLEKHO2, IL4R, UBR1, PCSK5, SMCHD1, WAC, PLXNA3, ZNF442, PITPNB, WNT9A, OTUD7B, ACBD3, FBXL3, FBXW7,
ZNF627, EAF1, GFPT2, ELOC, VXN, SLC9A1, TIAL1, PEX5, NMD3, ACADSB, ZNF316, MYL12A, RETREG3, TMEM80, PHKG2, SLC25A33, SERINC1, HSF2, FYRD1, ITPKC, MYNN, ALG13, PRDM4, RGL2, PSG9,
CD22, ILK, LMAN2L, PIK3IP1, TOX4, ADAM17, ZNF697, ATXN7L2, USP28, SAAL1, KLHL21, ARL8B, SESN2, RBBP6, ARIH1, GRN, MECP2, SLC9D1, ZFYVE26, ZNF34, ESYT1, LHFPL6, ITM2C, TOMM20, CNN1,
BZW1, LAMTOR3, DMD, GP6, BRD1, CKS1B, TMOD1, RSBN1, TSTD2, CHIC1, GK, TEPSIN, MRPL21, RNF207, JMJD6, SH3BGRL2, HNRNPH3, AATF, BZW2, SCAMP2, NCBP3, MEX3D, TIFA, DORIP1, RPRD2,
RCOR1, GPN1, PAWR, TOP3A, WDR41, FGFR3, ZNF480, RSF1, DIAPH3, PHLDB3, FAM133B, ATG12, MAPK6, EP300, SYNE4, ECD, ZNF557, CRNKL1, SP2, RELL2, FAM13B, DCP1A, CHST11, ARL14EP, HMBOX1,
SF3B6, SIRT2, STRIP2, RPS6KA1, SPNS2, FBXO33, DMTF1, ZNF195, DAND5, ACER3, ZNF419, MC1R, MGA, PRPF3, TXNL1, CARD18, MTHFR, STK16, SHLD3, VMA12, FBXL6, MUS81, SNX29, PPP6R2, M6PR,
SLC9A5, DUT-AS1, ATP6V1B2, PTGS1, DVL3, SLC36A4, OGA, ZSCAN16, FRMD4A, AEBP2, BAIAP2L1, AZIN2, GTF2H1, POLDIP3, ZC3H7A, SEC14L2, CDPF1, SCAF4, LCE1E, CHRNA5, SNX11, LRPPRC, ARFIP2, SIRT6, SGTA,
ZSCAN25, MAP1S, ADGRV1, LSM5, FNDC3A, ARMCX1, SUGP1, GUCA1B, FIP1L1, DYNLL2, ALG12, HIVEP3, ZNF256, RBM10, CNOT1, SRF, PRPF6, SEMA3G, PAIP1, FERMT2, MIER1, NR2C1, IPPK, TRIP4, DNMBP,
RIMKLB, CDR2L, KDM5B, PDLIM5

Decreased expression (1170):
TUBB, KRT81, RPL18, RPL18A, TUBA1B, COX8A, RPS3, NME1-NME2, EIF4EBP1, RPS11, REXO2, RPL27A, RPS17, RPS10, ELOB, PRDX1, TMSB4X, CISD3, RPLP0, RPL31, CRYAB, RPS14, RPL34, SERPINH1, VPS28,
RPS15, NNMT, TRAPPC1, PAFAH1B3, FXYD5, RPL23, CENPM, GPX1, RPL41, RPS8, NDUFAF8, ANAPC11, RPS23, MRPL57, HMGA1, TUBG1, ATOX1, CARHSP1, HSPB1, RPL37A, LSM7, EIF5AL1, RPS19, SDF2L1, RPL8,
CLPTM1L, MYL9, RPL35, PGK1, S100A6, RPS28, RABAC1, MYEOV, DGCR6L, ARPC1B, SRMS, FADS2, LGALS3BP, GPC1, RPLP2, LDHB, RRM2, TMEM109, PDZD2, S100A2, RPL37, TUBA1C, POLR2F, PHGDH, NDN,
DTYMK, MICOS13, PGP, CCDC167, MRPS34, TMED9, LSM10, NF2, RPS5, TSPO, PSMB5, TBCB, TYMS, TWF2, RPS4X, RPS29, AP2S1, BCL7C, PCLAF, C19orf33, TMEM160, GSDMD, RPLP1, MTHFD1, AP1S1,
RPL7A, RPS13, TUBA3C, SF3B5, S100A10, VKORC1, ID1, TAGLN2, TUBB4B, FBL, LGALS1, ATP5MC1, ENO1, PKM, TGM2, PTMA, PDLIM1, ATP5MC3, MRPS26, CENPX, TIMP1, UBA52, CCT3, AP2M1, HCFC1R1,
PHPT1, CAPNS1, METRN, TUFM, TPM1, S100A11, PCBD1, CST3, MPG, CRIP2, MZT2B, HAPLN1, POLR2E, LAYN, RPL11, HSPA8, CLEC11A, PSMG4, RPL29, PDXK, POMGNT2, LRRC20, SIVA1, MRPL14, COX6B1,
IL18, CYB5A, COX5B, PYCR1, ARPC1A, LARP6, RPL30, PARK7, GSTM4, IMPDH2, COMMD4, ECH1, STMN1, NDUFB10, NDUFB7, PPP1R14B, METTL26, RPS16, RPS18, FOXP1, EXOSC5, PPP1CA, HIGD2A, DCTPP1, TNNT1,
TRAP1, NDUFA3, DPM3, CCDC80, UQCC3, RPL5, RTL8C, DDIT4, MCM5, TNFRSF1A, MVP, VIM, MTHFD2, SCRN2, RPL23A, EEF1A1, UQCR10, GAMT, LOC112694756, SYNGR1, TFDP1, NENF, PMEPA1, UQCC2, THY1,
LAGE3, CCT7, ZDHHC12, TXNL4A, STEAP3, CKAP4, LY6E, MZT2A, IMPDH1, NDUFV1, URGCP-MRPS24, MDH2, PPDPF, BRK1, MYDGF, SSNA1, TMEM223, POLR3K, RPS24, MPST, PRDX2, RBFA, MFAP2, SSC4D, FES,
MT2A, BOP1, TMEM219, USP5, CYBC1, PTRHD1, HSPBP1, NAXE, OLFML3, MAGED2, ANXA6, POLR2J, FSTL1, KCNJ3, TCF19, KRT17, SSBP4, MRPS25, POLRMT, TUBB6, ARL2, P4HA2, SHISA5, NHP2, SH3D19,
MID1IP1, KRT75, DIPK1B, BABAM1, NR2F6, NT5DC2, CYB5R3, ERI3, MRPL12, NEDD8, LAMTOR4, P3H3, LSM4, TAGLN, DBI, CDCA3, UQCR11, PTGES2, MRPL13, CBX2, RBM14-RBM4, MRPL41, PDIA4, MRPL34, AMIGO2,
SNRNP25, SLC25A37, CTDSPL, PACSIN3, PPM1F, UBL4A, POTEF, AK5, MXD3, CPA4, CAVIN1, ICMT, TMEM9, MRPS11, DHCR7, LOXL1, BCKDK, VPS72, SDC1, TMED4, OBSL1, JPT1, HMOX2, LSM2, RBP1,
ANXA2, MYBL2, ECI2, RPS15A, SNRPB, DAG1, SELENOH, EEF1D, GAPDH, ATP5MC2, FIBCD1, SCD, FKBP1A, HINT2, NONO, MSMO1, GINS2, SAC3D1, MCM6, LPCAT4, PRPF19, TEDC2, MRPL17, RPL32, LDLRAP1,
PLOD1, TMEM238, HSPA1A, TSPAN17, BOK, NTHL1, EDF1, SHMT2, ARF5, URM1, CCDC9B, RPL28, CHCHD5, ID3, NME4, MFSD2B, NPC2, PLPP2, CAMK2G, SUMF2, APEX1, EHBP1L1, YIF1B, MAP4, BLOC1S1,
SNRPC, A1BG, MICOS10, APRT, MAGED1, MMP24, HNRNPAB, SLPI, IDH2, C1orf53, CNPY4, MCM3, ARL4C, HNRNPA1, CD151, DMKN, INHBA, C22orf39, SNRPD2, RPS27, NAA10, ANP32A, VOPP1, CLPP, ATP5F1D,
TRIB3, MRPL55, TXNRD1, TNNT2, FAAP20, ARLN, HERC2, MAP4K2, PFN2, SLC29A1, NME1, FXYD6-FXYD2, EDARADD, PTPN18, IFT22, RPS19BP1, TACC3, ZNF749, POFUT1, PLAUR, MYL2, MDK, AHSA1, GUK1, SZRD1,
DHCR24, TRIM56, CKLF, RPS21, RNPEP, NDUFB9, FAM89B, CDCA4, NME3, IPO4, RPL39, DDTL, MVB12A, GSTK1, RPL14, PAQR4, CD320, TSTD1, TMEM256, DNPH1, KCNN4, ARPC5, ZNHIT1, TXNRD2, TECR,
NUBP2, NEIL2, LAMTOR2, COA3, ST3GAL2, TNNI3, CDT1, SLC2A4RG, CALB2, PRPF31, SUMO2, SLC27A4, KEAP1, SCO2, CMTM3, SLC33A2, NDRG3, AIG1, JPT2, SNX17, PTK7, RTL8A, NDUFS2, TIMCC, GPS1,
HYAL2, GNB1L, AP1M1, CCND1, QPRT, NAP1L1, JPH3, PTOV1, COMMD9, AHNAK2, L1CAM, TXN2, CUEDC2, KDM1A, TK1, MMACHC, FKBP9, CIB1, TAF6, RASSF7, FUCA2, GPRC5A, NAT14, MAN1B1, UBE2L3,
ZNF32, NAA38, SLC25A10, MFAP5, HDGFL2, MIMS2, MAPK12, P3H4, FIS1, TGFB1I1, SNU13, EDN2, GALK1, NRM, PDIA6, RPS25, CYB561D2, CMBL, TMEM37, CERCAM, UCK2, RPL15, KXD1, PPP4C, CXCL14,
TTLL12, SAMM50, CLMB, TSR3, MED22, SERPINB6, HSPE1, OST4, ZNF90, HACD3, DTD1, RAB34, VEGFB, MBOAT7, JDP2, UQCRQ, RANBP1, NREP, PSMA7, YDJC, VANGL1, LHPP, PFKL, C12orf57, PGM1,
LPCAT1, SSR2, NSDHL, MRPL16, SPATC1L, MMP14, PLCXD1, NDUFAF3, DBN1, THAP11, RPP21, RPL3, AIFM2, UBAC1, SCARA3, POP5, DYNLT1, SERPING1, STMP1, RPSA, P3H1, MPRIP, PSPH, RACK1, MGST3,
CINP, C19orf53, TIMM13, GPX8, PEBP1, PHLDA3, TMEM177, NUP62, FAM20C, NUCKS1, MRPS16, TMA7, LINC02762, RECQL4, VPS25, EIF2S3, TMEM250, MIIP, MEA1, PARP1, KCTD15, PRXL2B, RPL17-C18orf32, ROGDI, CDA,
CLNS1A, DNAJC9, FAM114A1, TIMM8B, AGPAT2, SDHAF1, MRPL52, KRTAP2-3, IRF2BPL, NUCB1, TMEM98, APMAP, C1orf198, B4GALNT4, SDC3, ACOD1, GPT2, CDC123, ERH, NMU, NUDC, THEM6, TUBA1A, ANP32B, GSTO2,
COA1, SOX12, HSPD1, PWWP3A, XRCC6, COX6A1, ISG15, MANEAL, SEPHS1, TRAF7, ADORA1, POLD1, F2R, CTSL, DYNLRB1, DROSHA, MARVELD1, IRS1, RPL7, OGFR, FOXS1, PARD6G, HINT1, CTXN1, CCM2,
ACKR3, HAGHL, PARVB, BCL2L1, SRPX, PNKD, CZIB, MAD2L2, GRHPR, ZNF71, ANKRD39, TNRC18, ANXA8L1, LRIG1, NPM3, KCTD14, RTL10, COPS6, FSD1, MAGED4B, ATP5F1A, TMEM54, FEN1, TPGS1, ZNF404,
NIPSNAP1, RAN, NUDT5, EI24, TOMM7, CD81, B3GAT3, CD99, VDAC3, NIBAN2, PGRMC2, NINJ1, IGFBP5, FLYWCH2, PPP2R1A, HSD17B10, AKIP1, DPYSL3, SSR3, EEF2, ARHGEF39, RPUSD1, CAV1, CERK, JMJD8,
TBL3, NPDC1, RPL21, GLI2, HRNR, TACR1, CSKMT, CSK, IRAK1, SPC24, SH3BP4, COX14, TIPE1, MTFP1, CHCHD1, ANAPC15, TRIM16, POP7, TAF15, UXT, NSD2, NCKIPSD, TMEM141, UQCRH, MOGS,
BEX3, DOK1, RPS26, LAMA5, LMAN2, VDAC1, NEURL1B, NDUFA8, IVD, AKR7A2, S100A4, HAX1, MPZL1, KLF13, GPX4, SMAD6, RPL35A, CENPB, PHLDB2, RPL27, BABAM2, DSN1, SEMA7A, MCM7, IDH1,
MOV10, SLC29A2, ATP5MF, MTLN, CCDC3, STARD7, NDUFB2, TMEM106C, SPARC, HDDC2, GMPPA, CDC42, CD9, NDUFS8, FDPS, GSTO1, AGTRAP, C1orf122, ZBED11, TRMT112, GSN, ZNF593, GAS2L1, NDUFS3, PSRC1,
CBX7, SRI, POLE4, CCT8, IFITM2, INTS10, HRAS, CSNK1E, TCFL5, C8orf82, TUBB2B, TIGD5, KNOP1, DGCR8, RNF187, NRSN2, NACC2, CYB5B, ACTG1, CRTAP, WDR18, TBC1D14, MMP2, THAP4, SPPL2A,
BMP4, DEGS1, SPRYD4, TOMM22, DBNL, ELFN1, UBE2C, C19orf12, NUDT8, TAC4, GTPBP3, LMNB2, TXNDC5, EVA1A, CNN3, SLC27A5, PINK1, PUSL1, C6orf15, ALKBH2, RARRES2, WDR54, NUDT2, CCDC142, ISOC2,
ARPIN-AP3S2, ITPKA, ABLIM1, NCF2, CIAO1, PXMP2, SLC38A10, SPSB2, PLCB3, THOC6, RPL22L1, TLN1, SMAD3, NAE1, GM2A, TMEM97, TRABD, CTSH, QTGAL, POLR3H, ECI1, PYCR3, FHL2, SLC25A1, TGFBI,
SH3RF3, DHPS, POLA2, PRMT2, ALPP, DCBLD2, MAZ, NOL3, NAB2, FDXR, CCDC85B, TEX264, KISS1, MED11, BRI3BP, CDC45, SNRPN, ROMO1, GTF2H5, CTSB, EIF4E2, CD70, DMAC1, SMCO4, MAT2A,
PIKFYVE, PRRX2, NCAPH2, TPGS2, MELK, CLDN4, ANKRD9, PRPF8, NPRL2, TCEA2, PDLIM4, EHD2, PCOLCE, DPEP3, PDPN, TNS3, MLLT11, SIGIRR, PXMP4, NUTF2, ABHD14B, SLC7A5, DHRS4, MYL6B, ARHGAP1,
REEP2, HMGB1, POLD2, FOXM1, CBR1, ZBTB45, LCMT1, JOSD2, RNASEH2C, SOAT2, UBTF, STK25, CXXC1, TMEM179B, GLB1, TMEM147, ATG10, MLEC, AURKB, RFC4, GNB5, EIF6, ASAH1, HNRNPA3, TLE5,
SEPTIN9, BRD3OS, WDR76, CENPV, ZC3HAV1, ATP5ME, MDFI, PLXND1, ERG28, MYH10, DYSF, UCP2, ACOT7, CCDC107, TGM1, NCOR2, DPH5, PRR11, CIAO2A, OPLAH, CALM3, HNRNPA0, TUSC1, ITGAE, FTO,
MYO9B, SORBS3, SH3BGRL, MRM1, USF2, MUSK, WFS1, MRPL40, EXTL3, RAB7B, GNG5, B4GALNT1, LAPTM4B, NDUFA7, SYTL3, SNX21, POLR2I, ALKBH7, INTS1, IMPA2, ITGA3, NELFB, NUPR1, EIF2AK4, AGAP3,
EBPL, GPC4, CHCHD6, WNT6, SH3BGRL3, D2HGDH, RCCD1, TUB, PDGFC, SLC22A17, DNPEP, PRNP, PCBP4, RPL36A-HNRNPH2, NOL12, SOX9, EXOSC7, MT1X, ACTN1, GAS6, SLC6A9, MYD88, SEC13, ENC1, MRPL20,
RHOBTB3, STUB1, IGF1R, COX7C, GEMIN6, KCNH3, KIF20A, PDE4A, C9orf78, SSH1, NUDT22, NUDT15, C1QL1, SOD1, BATF3, PFDN1, RPS7, CPNE2, RTN4R, SRD5A1, SLC19A1, FKBP2, RNPEPL1, FOLR2, CASP6,
PLAT, PAPSS1, BDH1, TMEM53, HOXB13, PAX5, RUSC1, PRDX5, CMTM7, AURKAIP1, MTHFD1L, ANXA11, ELAVL1, GIT1, IFITM3, CDKN2C, NES, LOXL2, COMMD6, ANXA1, DLL3, TMSB15B, P4HB, DAZAP1, HSPB2,
ABHD10, SOX4, LFNG, LASP1, PRR5L, SPTB, ATRAID, TOMM5, ZCCHC17, HRCT1, CPSF1, TRAPPC9, MAB21L4, LRRC3, HR, KIAA0930, MAGEF1, KRT8, PRELID1, MVD, ALDH1B1, RNASE12, PITPNM1, UBE2L6, PFDN6,
KCNMA1, MINDY4, PALM, PRIM1, GGCX, FZD2, HENMT1, DIPK1A, ARSI, TMEM258, SELENON, SDC2, TGFB2, TTF2, ZNF395, RPN1, ARL3, GNPTAB, MTHFD2L, ENHO, RUVBL1, CNPY3, E2F1, LYSMD2, HMGN3,
NFIB, CTPS1, ATP5F1C, MRPL48, TP73, POMT1, RAB8A, GSDME, PNPLA6, BRICD5, GTSE1, ANAPC5, DEXI, PAICS, BNC2, TBC1D9B, TUSC2, OAZ1, RNF144A, PAXX, ING5, CSNK1G2, DPP3, DDX54, ARF3,
TAF11, RPL13A, DNASE2, FXN, CDK5, KLK6, OXLD1, RAC2, RAB15, RPL36AL, C5orf46, FASN, NIN, SLC67A1, AHNAK, CBX1, NT5C3B, C2orf68, SHOC1, CHAC1, HAUS4, PCK2, NOTCH3, CPSF4, VPS26B,
SCCPDH, POLR1A, GNAI2, TRMT2A, NCAPG, RCC1, ANTKMT, TECPR1, APOBEC3C, VAMP8, YWHAE, DCBLD1, NEK6, LDHA, NDUFV3, PON2, STARD8, DCP1B, SLC2A10, SLC25A15, RIPOR2, VASH1, AK4, APEX2, ANAPC16,
NUDT1, NDRG2, SCD5, ADI1, BCL11A, RPL38, EDEM2, MYL6, C21orf58, PTRH1, MISP, IFNAR2, MBTPS1, JADE2, DST, CHST6, PCDHGA1, HINT3, RNF216, IFI27L1
